# Elucidate Function Rorc Rorgamma GSE74981 6

Organism: Homo sapiens
Source: Enrichr library RNAseq Automatic GEO Signatures Human
Set type: genes differentially expressed between conditions of a GEO RNA-seq study

Up-regulated or higher (250):
ARFIP2, SNCG, CNOT12, MCCC1, SGSM2, DDIT4, TBL1XR1, CTNND1, TP53I3, H3-3A, EEF2, SLC16A3, EHBP1L1, STAT3, EIF2S3, LGALS3BP, SLC75A1, C11orf52, STAT6, DPP7, ACBD3, ELF5, TIMM8B, MEX3A, HLA-B,
CLIC3, HDAC5, LAMB2, MFN1, LDHD, ORAI3, TSNAX, TGFB3, TAP1, TMEM184A, TOMM20, RPL19, EVPL, TMEM25, MAGED2, SYCP2, CSTF2T, BST2, TP53I11, MYH9, EIF3H, ST6GAL1, YIPF5, WBP1L, JPT1,
NOL3, GGPS1, DERA, DVL2, SLC7A5, TMC6, PLEC, BTG2, TTC39A, MT-ND3, EIF4A2, NLRP2, CNN2, EPS8L1, SAT1, RAB25, LIMK2, BNIPL, VWA1, PEX6, MAPK13, EPHB3, LRSAM1, TENM3, PLP2,
LTBP1, EHHADH, CPAMD8, KAZALD1, VAV3, ABLIM1, CPD, EME2, LGALS1, PEG10, ACADVL, NECAB3, CNP, RPL27, GPX4, IMPDH2, CALCOCO1, PXMP4, RPL26, AGRN, SNX19, TRIM16L, APP, PIP4K2B, QPRT,
NCAM2, OSBPL5, WASHC2C, LRIG1, BKGD, JUP, RAB11FIP1, IRF2BP2, NME3, RPL23A, SPTBN2, MKNK2, ZNF252P, MYO1C, RBCK1, ELL3, FXR1, WIPI1, SULF1, RNF187, SPINT1, LZTS2, EIF1, KIFC2, PAPSS2,
LZTR1, SELENOP, IRF6, CPE, NDUFS2, RPS24, CAPN2, RBM24, LAMB1, SNAP47, LMNA, PTK7, BTG1, PBX2, AHNAK2, PRKAG1, SSR2, SYNGR1, IL6ST, ZNF300, CKB, COASY, ABCC11, NCBP2, VAT1,
FBXO28, LASP1, SEC62, WDR26, TRPS1, GGT6, CD82, ACSL1, CANT1, FLNB, MYO18A, OBSCN, GOLM1, LDB1, ERBB2, LURAP1L, NDUFB5, FNBP1L, MGP, CLDN3, NECTIN4, ADIRF, DLG5, RPL23, RHOC,
THBS3, NME4, PDCD4, RHOV, TRIB3, RDX, COX15, CRACR2B, ABCA12, GLMP, PNPLA2, ATG14, NEK9, TM7SF2, TMPRSS13, CRABP2, ARF1, TLCD2, PPFIA3, NTN1, IL17RC, TFRC, ARHGEF2, RPS20, QARS,
DMPK, MARCHF8, SCNN1A, CD46, RAB11FIP4, CADM1, TTC14, NUPR1, AKAP10, EPRS1, TNFAIP1, ZSWIM8, GRB10, EPAS1, ALCAM, ENAH, CLDN7, RCN1, RETREG3, SEC24C, SMCR8, UBE2L6, TMBIM1, GPR107, ECI2,
SORL1, ZNF197, MARS1, CIRBP, RIC8A, SLC50A1, GSN, LAMP1, CUL7, RPS6KC1, ADGRG1, GPS2, RPL6, TM9SF3, GAA, BAG6, CHMP2A, EEF1A2, NPEPPS, BCAM, IER3, ALDH3A2, ALDH2, MAGED1, PBXIP1

Down-regulated or lower (250):
ABAT, ADCY1, ADGRV1, AKAP11, ALMS1, AP4B1, AP4E1, APBB2, APPBP2, ARL5B, ARPP19, ATAD2, ATP11B, ATP11C, ATP1A1, ATP9A, ATXN7, BCAS2, BCAS3, BCL2, BLM, BMP7, BRCA2, BRI3BP, BRIP1,
C6orf141, CASP8AP2, CBFB, CBX5, CCDC170, CCND1, CD47, CDK2, CEP15, CEP78, CHD6, CHST15, CLSPN, CLSTN2, CLTC, CMC2, COL12A1, COL18A1, COL3A1, COX6C, CPAP, CSDE1, CTPS1, DCLRE1B, DCP2,
DENND1B, DGKE, DGKH, DHRS2, DHX15, DNAJC15, DNPEP, E2F6, EDEM1, EEIG2, EFR3B, ELF1, EVL, FAM91A1, FANCD2, FANCI, FLNA, FREM2, FUT8, GAN, GINS1, GNA13, GPD2, GPI, GTF3A,
H1-3, H1-5, H3C14, H3C15, HEATR6, HELLS, HERC1, HIPK1, HMGB1, HMGN1, HNRNPAB, HSPB8, HSPH1, HTATSF1, IDS, IGSF3, INTS2, IRAK1, ISOC1, KIF12, KIF22, KLHL36, KMT2C, KRT18, KRT8,
LAMP2, LEO1, LIG1, LONRF2, LRP8, LRRC58, LY6E, MASTL, MCM10, MCM2, MCM3, MCM4, MCM6, MCM7, MDN1, MED13, MKI67, MLEC, MMS22L, MSH2, MSI2, MYBL2, MYC, MYL12A, MYL12B,
MYO1B, MYO5A, MYO5C, NAA16, NAPG, NASP, NBPF15, NBPF26, NCAPG2, NCOA3, NHP2, NOTCH2, NPY1R, NRAS, NUP205, OBSL1, OSBPL8, OTULIN, PARD6B, PARP4, PCNA, PCSK6, PDIA4, PDS5B, PDXK,
PDZK1, PFDN4, PFN2, PGP, PHACTR2, PHIP, PHLPP2, PHTF1, PIK3R1, PKM, PLCG1, PLXDC2, POLQ, PPM1D, PRC1, PRMT6, PRR11, PRSS23, PSMD6, RAB31, RAD51C, RAP2C, REV3L, RFC3, RFWD3,
RHOBTB3, RIF1, RP11-382A20.3, RP11-673C5.1, RPL9P8, RPS6KB1, RRM2, RSBN1, SACS, SCAF11, SEC22B, SERINC5, SF3B3, SFXN1, SIKE1, SKA2, SLC12A2, SLC19A2, SLC25A24, SLC25A5, SLC38A1, SLC39A6, SLC7A2, SPC24, SPTSSB,
SQLE, STARD7, STK26, SULF2, SYDE2, SYNCRIP, SYNE2, SYT12, SYTL2, SYTL5, TATDN2, TBC1D9, TBX2, TET2, TEX2, TFF1, THBS1, THOC2, THOC7, TMEM164, TMEM64, TMOD3, TMPO, TMTC1, TNFRSF12A,
TOMM40, TOP1, TPM4, TRIM33, TRIM37, TRMT2B, TRPM7, TSKU, TTF2, TUBA1B, TUBD1, TWSG1, UBE2I, UBL3, USP32, USP8, VANGL1, VBP1, VMP1, WDR77, XPO4, XRCC2, YWHAZ, ZDHHC20, ZMYND8

Study: GSE74981
